Gene list: ERBB2
Organism: Homo sapiens
Source: Enrichr library LINCS L1000 CRISPR KO Consensus Sigs
Set type: genes differentially expressed after knockdown, knockout, mutation or overexpression of the named gene
Resource: https://maayanlab.cloud/sigcom-lincs/#/Download

Up-regulated or higher (245):
FRMD4B, SCGB1D2, KCNE4, AZGP1, ISG15, CKM, G6PD, SNAI2, PTGES, SST, NCALD, PDZD2, MCUR1, CPE, GLRX2, ABCC4, HIC2, PEA15, STX3, RTN2, SGCB, CX3CL1, FABP5, ATP6AP1, PEG10,
RNF167, CPB1, IFI16, TPSB2, CNN1, RAB32, RTL8C, PLEKHM1, FAM110B, DDA1, AP1S1, YAP1, S100A11, PTN, IER5, EGR2, AHR, DNM1L, THBS4, GABRE, HOXD1, TARP, HSPA1A, GOLT1B, CKB,
EDIL3, S100A10, ASS1, PPP1R3C, CRISP3, SOWAHC, ST18, TPD52L1, JAK1, OLR1, MAP4K4, SLCO3A1, COL4A6, TTN, DUSP2, SLC1A3, PAK6, SPATS2L, CLTB, DKK3, RNF4, ITM2A, BCAT1, PON3, LCN2,
BTG3, FOLR1, MAF, ELN, PTGER4, LY6E, TFPI2, GNAS, AK4, GAREM1, DEPTOR, AKR1C1, IFIT1, SLC25A13, RIN2, CCND2, DLK1, OAS1, CCNB1IP1, HBP1, CYP4B1, MGAM, NPTX2, NR0B1, SMAD1,
SLPI, NRCAM, LPAR6, WASL, SLC25A14, ASRGL1, BCAP31, CD69, INHBA, MAP2, ALOX5AP, VCAM1, EPHA4, MN1, EFNB2, HERC6, PDLIM3, IFITM1, CRYAB, YPEL5, TNFRSF21, GPNMB, AQP3, GATM, TNNT1,
LGR4, DNAJC12, KHDRBS3, IRAK1, CX3CR1, TCTA, SELE, PARP8, SMPDL3A, FHL1, COL4A5, LYST, NR3C1, CADM1, KLF4, TRIP6, NECTIN3, CHI3L1, IFI6, SORBS2, AK1, MAP7, DAB2, AGT, RAB6A,
CAV2, CD34, LRP2, PLEKHA5, CEBPG, RBPMS, PDZK1IP1, MAFB, NSG1, SCGB2A1, AKR1C2, TM4SF1, ARF3, COX7B, CHMP4A, MAST4, TNFSF10, REPS2, FLRT3, MB, HSPB8, TGFBR2, CALD1, DES, PBK,
CA2, REEP1, SOCS6, CGA, LDB3, STK26, NLRP2, TLE4, CCN5, PCSK6, SLC4A4, CDH2, CAVIN1, DACH1, DIAPH1, AKR1C3, ID4, SDCBP, COMP, HMOX1, ATP6V1C1, TMEM47, CALML5, ADD3, SERPINB2,
RHOBTB1, SOX17, IFI44L, RPS6KA3, CLEC2B, LYPD1, KDM3A, NPRL2, REEP5, ETNK1, TGFBI, SLC38A2, PRSS21, BIK, TENT5A, MGLL, GNG11, HTATIP2, ANXA3, HSPA6, KLK11, MNDA, BBOX1, ATF3, KLK8,
MED21, CNTN1, SUPV3L1, TNFRSF11B, MX1, BAX, TMSB15A, STXBP6, CYC1, RAP1GAP2, CHAC1, TUBA4A, BCHE, SCG5, ACTA1, LGALS3, QPRT, ACE2, GRB7, LDOC1

Down-regulated or lower (245):
ACSL5, ADAMDEC1, ADM, ADORA2B, AKAP1, ALDH9A1, AMZ2, ANXA10, APPBP2, ARFIP2, ARHGEF10, ATP5PD, ATP6V0A4, ATP6V0E2, ATP7B, BANK1, BEX1, BLNK, BNIP3L, BPIFA1, BUB3, C3, C7, CA12, CARMIL1,
CBR4, CCDC47, CCL18, CCL19, CCL21, CCN2, CCP110, CCR7, CD163, CD38, CD48, CDH3, CEACAM5, CEPT1, CERS6, CFDP1, CHPT1, COL6A1, CPOX, CREG1, CTR9, CXCL13, CXCL9, CYBC1, CYP26A1,
CYTIP, DCXR, DDHD2, DEPP1, DPH5, EAF2, ECI2, EIF1AY, EIF2D, EIF2S3, EIF4B, EIF5A, ELP1, ENO2, ENOPH1, ERBB2, ERLIN2, ESR1, EXOC7, FAM3C, FASN, FBN2, FGFR2, FLOT2, FOXK2,
FOXO1, FPGS, FUBP1, GALNT10, GEM, GGA3, GIMAP5, GJA1, GLTP, GMDS, GOLPH3L, GPRASP1, GSE1, GTPBP3, GYPC, HELLS, HERPUD1, HLA-DOB, HMGA1, HNRNPA3, HNRNPL, HOXB5, HOXB6, HOXB7, HOXC6,
HS2ST1, ICAM2, IGFBP4, IKZF1, IMPDH2, INSR, JADE1, KDM5D, KRR1, LTF, LXN, LYRM4, LYZ, MARCKSL1, MARCO, MCF2L, MCOLN1, MDM2, MED13, MED24, MELK, MKS1, MMP12, MMP9, MOXD1,
MRPL12, MRPL58, MRPS27, MS4A1, MT1G, MT1X, MT2A, MTA1, MTMR4, MYBL1, MYH10, MZB1, NAP1L3, NARF, NAT1, NME1, NME3, NRN1, NTS, NUCKS1, NUP85, OPHN1, P4HB, PASK, PCGF2,
PEBP1, PFN2, PIM2, PITPNC1, PLAC8, PLCG2, PLPBP, PLS1, PLS3, POLR3G, POU2AF1, PRKAR2B, PRKCA, PRKDC, PRPSAP1, PRSS12, PTCH1, PTPN2, RARRES1, RBM3, RFNG, RFTN1, RGS4, RHOH, RPIA,
RPL14, RPL36, RPS4Y1, RPS6KA1, RRAS2, RREB1, RSAD1, SCD5, SCGB1A1, SCNN1A, SEC14L1, SEC62, SEH1L, SEL1L3, SELENOP, SERPINA1, SERPINB9, SF3A3, SFRP1, SFTPB, SFTPC, SIAH2, SLAMF1, SLC39A8, SLC5A6,
SLC7A1, SPRED2, SREBF1, SRGN, STAP1, SUB1, SV2A, SYNGR2, TAGLN, TBC1D16, TBC1D9, TCTN2, TENT5C, TFCP2L1, TFDP1, TFF3, THBS1, TIMM22, TIMM9, TLK2, TM9SF3, TMEM14B, TMEM63A, TNFRSF17, TOB1,
TOMM20, TPD52, TRA2A, TUBB6, UAP1, UBE2J1, UCP2, USP7, VOPP1, VWA8, WDR43, WEE1, WIPF2, ZBTB38, ZFP36L2, ZMYND8, ZNF281, ZNF331, ZNF586, ZNF587
